# BRD-K40255344_EI-215_MCF7_6.0_h_10.0_um

Organism: Homo sapiens
Source: Harmonizome dataset LINCS L1000 CMAP Signatures of Differentially Expressed Genes for Small Molecules
Set type: small molecule perturbation
Association: gene-small molecule associations by differential expression of gene following small molecule perturbation
Measurement: gene expression by L1000 assay

Increased expression (51):
- DDIT4 (DNA damage inducible transcript 4)
- TGIF1 (TGFB induced factor homeobox 1)
- MAPKAPK5 (MAPK activated protein kinase 5)
- NEBL (nebulette)
- SAT1 (spermidine/spermine N1-acetyltransferase 1)
- SIK1 (salt inducible kinase 1)
- FOSL1 (FOS like 1, AP-1 transcription factor subunit)
- KLF9 (KLF transcription factor 9)
- ICAM1 (intercellular adhesion molecule 1)
- NPC1 (NPC intracellular cholesterol transporter 1)
- AREG (amphiregulin)
- PSAT1 (phosphoserine aminotransferase 1)
- INSIG1 (insulin induced gene 1)
- SLC39A8 (solute carrier family 39 member 8)
- S100P (S100 calcium binding protein P)
- MMP3 (matrix metallopeptidase 3)
- KLF6 (KLF transcription factor 6)
- CD55 (CD55 molecule (Cromer blood group))
- CYP51A1 (cytochrome P450 family 51 subfamily A member 1)
- FOXO3 (forkhead box O3)
- SOX4 (SRY-box transcription factor 4)
- DDIT3 (DNA damage inducible transcript 3)
- IER3 (immediate early response 3)
- MYC (MYC proto-oncogene, bHLH transcription factor)
- TSC22D3 (TSC22 domain family member 3)
- VCAN (versican)
- GADD45B (growth arrest and DNA damage inducible beta)
- AARS1 (alanyl-tRNA synthetase 1)
- PMAIP1 (phorbol-12-myristate-13-acetate-induced protein 1)
- NBPF10 (NBPF member 10)
- FAR2 (fatty acyl-CoA reductase 2)
- LPIN1 (lipin 1)
- SERPINB1 (serpin family B member 1)
- HMGCS1 (3-hydroxy-3-methylglutaryl-CoA synthase 1)
- BHLHE40 (basic helix-loop-helix family member e40)
- SLC1A4 (solute carrier family 1 member 4)
- HMOX1 (heme oxygenase 1)
- KDM7A (lysine demethylase 7A)
- JUNB (JunB proto-oncogene, AP-1 transcription factor subunit)
- GTPBP2 (GTP binding protein 2)
- DUSP6 (dual specificity phosphatase 6)
- DHCR7 (7-dehydrocholesterol reductase)
- DUSP5 (dual specificity phosphatase 5)
- F11R (F11 receptor)
- 1060P11.3
- TNFAIP2 (TNF alpha induced protein 2)
- RELB (RELB proto-oncogene, NF-kB subunit)
- CDKN1C (cyclin dependent kinase inhibitor 1C)
- SCD (stearoyl-CoA desaturase)
- TSC22D1 (TSC22 domain family member 1)
- ARHGEF2 (Rho/Rac guanine nucleotide exchange factor 2)

Decreased expression (17):
A2M B3GNT1 CDC25A COL3A1 CRYBG1 CXCL13 DEGS1 GJA1 LGALS3BP MSMB NR2F1 PCNA POLE2 REEP1 TMEM14A TSPAN7 WFS1
